Organism: Homo sapiens
Source: CM4AI KOLF21J CRISPRi Gene Perturbation Atlas, Harmonizome

Up-regulated genes (208):
CAMK2A, ALOX12B, UFM1, TBC1D10C, CD8B, MICALL1, SLC22A24, EFHB, MYO1G, IMPDH2, CFAP65, SLC39A5, APOL1, HCN4, ERVV-1, MMP19, SPI1, PRRT1B, SBK3, DCAF6, CPA3, CLDN2, MEIKIN, PROM1, PRR35,
PIWIL1, KCNF1, SPEM1, ARMC7, SPATA9, SLC2A2, TMEM213, BBS5, LIN28A, BARX2, MIA, BCL2L15, AKR7A3, PMP2, OR8D4, MYZAP, SLCO1A2, MPZL2, S100G, HMG20B, SMIM22, GRK6, CDH26, P2RX7, GOLGA6C,
ZIK1, FBXL22, C9orf152, SECTM1, SERINC4, TNNI1, WNT9B, REEP1, KLRF1, SLC22A31, LCNL1, PLVAP, FBXL3, CIITA, FGB, SFXN3, FGL2, PTGFR, PROC, HK3, BAIAP3, GOLGA6L10, MAEL, TRMU, OR2A5,
COL17A1, MAB21L2, VSIR, PRDM1, VPREB3, PLA2G4E, OR2T8, MTMR11, OR10A4, IZUMO4, PCDHA13, TAS2R3, RTL6, ABCG8, SCN2B, PLA2G2A, LOC124900192, SLC22A13, PSD2, RALB, LMNTD1, LRRC66, BSND, FRG2C, PGAM4,
SLC4A9, KCNK4, DCAF4L1, OR9Q1, MAGT1, APOH, CLEC14A, GPR35, CCDC166, H2AC13, RUFY4, AMER3, KIAA1614, ARL13A, KCNJ5, MTMR2, SQOR, ALX1, PPP2R5B, GALNT5, ZBTB24, SPRR2G, PLEKHG7, PRSS50, PNMA6F,
SELPLG, TMEM101, SETMAR, CSAG2, CPED1, ITIH6, SPRN, SLC6A12, ACP7, MLLT3, C4orf50, COL20A1, ZC3H12D, CIST1, RHPN1, TUBAL3, CHRDL2, TMEM204, PTPRU, ZC3H12A, TSGA13, UBE2NL, KLF2, DNAJC22, CDKL4,
FSHR, MC5R, RAB4A, PPM1A, OXCT2, PLA1A, OSTN, DNAH2, TRIM77, URAD, ISG20L2, TBC1D3L, PCARE, JAML, AGAP2, C13orf46, TMIGD3, GDF7, PCDHGC3, LHX6, CD209, PCDHA1, HMX2, ASPA, SPAAR,
MLLT6, DEFB119, DHH, TRPM2, CLDN22, SLC25A45, MMP3, LILRA6, PEAR1, CLEC20A, RIIAD1, SRCAP, ARL5C, TMPO, PTGDR, RGS10, SCRT1, NOTCH2NLB, GATA3, PLIN4, GPNMB, TTC16, ADAMTS18, WFDC13, FAXDC2,
CCDC174, CHL1, NWD2, NR1H3, RIT2, PCDHB12, IGIP, TEX53

Silenced gene: EDNRB
